Organism: Homo sapiens
Source: Harmonizome dataset LINCS L1000 CMAP Signatures of Differentially Expressed Genes for Small Molecules
Set type: small molecule perturbation
Association: gene-small molecule associations by differential expression of gene following small molecule perturbation
Measurement: gene expression by L1000 assay

Increased expression (125):
- 1060P11.3
- ABCA1 (ATP binding cassette subfamily A member 1)
- ACKR3 (atypical chemokine receptor 3)
- ADA2 (adenosine deaminase 2)
- ADAMDEC1 (ADAM like decysin 1)
- ADH1B (alcohol dehydrogenase 1B (class I), beta polypeptide)
- ALDH2 (aldehyde dehydrogenase 2 family member)
- ALDH5A1 (aldehyde dehydrogenase 5 family member A1)
- AMFR (autocrine motility factor receptor)
- AOX1 (aldehyde oxidase 1)
- APCS (amyloid P component, serum)
- AQP1 (aquaporin 1 (Colton blood group))
- ATP2B2 (ATPase plasma membrane Ca2+ transporting 2)
- BAG2 (BAG cochaperone 2)
- BCHE (butyrylcholinesterase)
- BTG2 (BTG anti-proliferation factor 2)
- C7 (complement C7)
- CADM1 (cell adhesion molecule 1)
- CALB1 (calbindin 1)
- CALCA (calcitonin related polypeptide alpha)
- CCL20 (C-C motif chemokine ligand 20)
- CCL8 (C-C motif chemokine ligand 8)
- CD24 (CD24 molecule)
- CD4 (CD4 molecule)
- CD84 (CD84 molecule)
- CFD (complement factor D)
- CILP (cartilage intermediate layer protein)
- CLEC7A (C-type lectin domain containing 7A)
- CLU (clusterin)
- COL1A1 (collagen type I alpha 1 chain)
- COL3A1 (collagen type III alpha 1 chain)
- COL6A1 (collagen type VI alpha 1 chain)
- CPE (carboxypeptidase E)
- CTTN (cortactin)
- CXCL10 (C-X-C motif chemokine ligand 10)
- CYB561 (cytochrome b561)
- CYP2E1 (cytochrome P450 family 2 subfamily E member 1)
- DDHD2 (DDHD domain containing 2)
- DMXL2 (Dmx like 2)
- EGR1 (early growth response 1)
- EIF5A (eukaryotic translation initiation factor 5A)
- EPHB2 (EPH receptor B2)
- EPHX1 (epoxide hydrolase 1)
- FAM162A (family with sequence similarity 162 member A)
- FGR (FGR proto-oncogene, Src family tyrosine kinase)
- FMO2 (flavin containing dimethylaniline monoxygenase 2)
- FOSB (FosB proto-oncogene, AP-1 transcription factor subunit)
- GATM (glycine amidinotransferase)
- GC (GC vitamin D binding protein)
- GLUL (glutamate-ammonia ligase)
- GOLGA8B (golgin A8 family member B)
- GPM6A (glycoprotein M6A)
- GRB14 (growth factor receptor bound protein 14)
- GSTM3 (glutathione S-transferase mu 3)
- GUSBP3 (GUSB pseudogene 3)
- HLA-DQA1 (major histocompatibility complex, class II, DQ alpha 1)
- HRG (histidine rich glycoprotein)
- HSD17B4 (hydroxysteroid 17-beta dehydrogenase 4)
- HSDL2 (hydroxysteroid dehydrogenase like 2)
- ID3 (inhibitor of DNA binding 3)
- IDH2 (isocitrate dehydrogenase (NADP(+)) 2)
- IDS (iduronate 2-sulfatase)
- IER3 (immediate early response 3)
- IFITM1 (interferon induced transmembrane protein 1)
- IGFBP2 (insulin like growth factor binding protein 2)
- IGFBP3 (insulin like growth factor binding protein 3)
- IGFBP5 (insulin like growth factor binding protein 5)
- ISG15 (ISG15 ubiquitin like modifier)
- ITPR1 (inositol 1,4,5-trisphosphate receptor type 1)
- JUNB (JunB proto-oncogene, AP-1 transcription factor subunit)
- KNG1 (kininogen 1)
- LRRC17 (leucine rich repeat containing 17)
- LTBP1 (latent transforming growth factor beta binding protein 1)
- MAGEA3 (MAGE family member A3)
- MAGEA6 (MAGE family member A6)
- MAN2A2 (mannosidase alpha class 2A member 2)
- MATN2 (matrilin 2)
- ME1 (malic enzyme 1)
- MLLT11 (MLLT11 transcription factor 7 cofactor)
- MMP1 (matrix metallopeptidase 1)
- MMP12 (matrix metallopeptidase 12)
- MMP9 (matrix metallopeptidase 9)
- MYCN (MYCN proto-oncogene, bHLH transcription factor)
- NGRN (neugrin, neurite outgrowth associated)
- NOTCH3 (notch receptor 3)
- NR4A1 (nuclear receptor subfamily 4 group A member 1)
- NR4A2 (nuclear receptor subfamily 4 group A member 2)
- OLFM1 (olfactomedin 1)
- OVGP1 (oviductal glycoprotein 1)
- PAPSS2 (3'-phosphoadenosine 5'-phosphosulfate synthase 2)
- PCP4 (Purkinje cell protein 4)
- PDE1A (phosphodiesterase 1A)
- PEX11A (peroxisomal biogenesis factor 11 alpha)
- PLBD1 (phospholipase B domain containing 1)
- POLR2I (RNA polymerase II subunit I)
- PPT1 (palmitoyl-protein thioesterase 1)
- PTPRD (protein tyrosine phosphatase receptor type D)
- QPRT (quinolinate phosphoribosyltransferase)
- RBP1 (retinol binding protein 1)
- REG1A (regenerating family member 1 alpha)
- RGS5 (regulator of G protein signaling 5)
- RHOBTB3 (Rho related BTB domain containing 3)
- RPL31 (ribosomal protein L31)
- SCD5 (stearoyl-CoA desaturase 5)
- SCGB2A1 (secretoglobin family 2A member 1)
- SCNN1A (sodium channel epithelial 1 subunit alpha)
- SEL1L3 (SEL1L family member 3)
- SERPINA5 (serpin family A member 5)
- SERPINF1 (serpin family F member 1)
- SFRP4 (secreted frizzled related protein 4)
- SH2D1A (SH2 domain containing 1A)
- SHANK2 (SH3 and multiple ankyrin repeat domains 2)
- SST (somatostatin)
- STC1 (stanniocalcin 1)
- STMN2 (stathmin 2)
- TFDP2 (transcription factor Dp-2)
- TFPI (tissue factor pathway inhibitor)
- TNFSF10 (TNF superfamily member 10)
- TPD52 (tumor protein D52)
- TPMT (thiopurine S-methyltransferase)
- TSPAN7 (tetraspanin 7)
- TUSC3 (tumor suppressor candidate 3)
- VTCN1 (V-set domain containing T cell activation inhibitor 1)
- XIST (X inactive specific transcript)
- ZNF91 (zinc finger protein 91)

Decreased expression (88):
RIN2 GABRP PFDN4 CXCL14 PCNA PDPN SYNCRIP MTUS1 TCN1 CDC42EP3 UAP1 TGFBR2 WEE1 RAE1 SDC4 KLK5 PLK1 FHL2 ARNT2 PDGFA MAFF PTX3 SOX9 CCNA2 CDC20
CEACAM6 ZFP36L2 KRT7 CHORDC1 HSPA8 PUF60 KRT15 AHNAK2 CA2 TFAP2C AGTR1 EAPP MELK DKK1 USP22 RPS11 MYBPC1 TIPARP UBE2C MYC TXLNA FOSL1 AZGP1 PDE4B PNP
SERPINB5 KRT6B DUSP6 C1orf116 GAS1 STUB1 LMNA IVNS1ABP S100A8 PXDN MYOF DDIT4 PLEKHM1 SFN IDI1 SLC16A3 NOP56 NXN STOML2 PHLDA1 LDLR SNRPB BAG3 TRAPPC3 S100P
TUBA4A JMJD6 GATA3 KRT14 IRS2 ELK3 AUTS2 UBE2S HPGD ACTN1 PDHX TRAM2 TRIM29

Gene set: BRD-K87909389_alvocidib_HME1_24_h_1.11_um
